CPC006 SKMEL28 6H-parthenolide-10.0
Homo sapiens, Enrichr library LINCS L1000 Chem Pert

Set type: genes differentially expressed after treatment with a drug or compound
Resource: https://clue.io/

Up-regulated or higher (123):
ACKR1, ACO2, AMDHD2, AP2S1, APBA1, APOE, ARHGAP25, ARIH1, BAP1, BCLAF1, BMAL1, BMP10, C11orf71, C1orf35, C5, C6orf62, CALU, CCDC25, CCDC59, CCDC81, CCKBR, CDC25B, CGREF1, CHRNG, CLDN15,
CLOCK, CORO1A, COX7C, CPA2, CREB1, CRK, CT62, CTSE, CXCL9, CYP51A1, DDB2, DICER1, DSG2, E2F4, EDEM3, EDNRB, EPB41L1, EPOR, EPS8, ERG, ESYT1, ETAA1, GBE1, GLI2, GOLGA1,
GPR22, GTF2E2, GYPA, H4C4, HADHA, HAUS5, HEMK1, HERC6, HMOX1, HNRNPF, HOMER2, HSP90B1, HSPH1, IGHM, IKBKB, IKBKE, IL12A, IL13RA1, IL17RC, ITGB3, JMJD6, KDM4A, KHDRBS3, KIAA0319, LIMCH1,
LINC00115, MAU2, MELK, MEST, MFNG, MNAT1, NOTCH1, NOX4, NOX5, NPBWR2, NR2F6, NTRK2, P4HTM, PAGR1, PHGDH, PKP3, PMP22, PMPCA, PMVK, PNLIPRP2, POLR1HASP, PPP1R7, PPP2R5B, PPP2R5C, PRCP,
PRPF18, PTK2B, PTMA, QTGAL, RAB11FIP2, RARB, SLC37A4, ST3GAL6, TLCD3A, TUBB6, UBE2C, UBQLN2, UTP14A, ZNF839, ZNF84, ZNF93, ZNHIT1, ZNRF4, ZP2, ZPBP, ZRSR2, ZSCAN12, ZYX

Down-regulated or lower (61):
ADAMTS7, ADCY9, ALDH9A1, ALDOA, AMACR, ANAPC5, ANO10, APBB2, B4GALT7, BAHCC1, BAX, BBS4, BCL7A, BHLHE40, BLVRA, BOP1, BPIFA1, CAMSAP1, CANX, CAPG, CAPN1, CARMIL1, CCL19, CD3G, CD4,
CDC5L, CDT1, CEACAM5, CLDN7, CLEC1B, CLEC2B, CRB1, CSGALNACT2, CTNNA1, DNASE1L1, ENDOU, ENPP1, ESS2, FAM120A, FBXO11, FXYD6, GOLPH3, GUF1, H2BC8, KCNK5, KLHL22, KLHL23, LOC100505650, LTK, NPAS2,
PCM1, PLXNA1, PREPL, PRL, PTPN6, SLC30A4, STAT5B, SUV39H1, TMEM258, TMEM97, ZNF451
